Organism: Homo sapiens
Source: Enrichr library LINCS L1000 Chem Pert
Set type: genes differentially expressed after treatment with a drug or compound
Resource: https://clue.io/

Up-regulated or higher (76):
- ABHD4 (abhydrolase domain containing 4, N-acyl phospholipase B)
- ACKR3 (atypical chemokine receptor 3)
- ADIRF (adipogenesis regulatory factor)
- AHR (aryl hydrocarbon receptor)
- AKR1B10 (aldo-keto reductase family 1 member B10)
- ANOS1 (anosmin 1)
- BCL6 (BCL6 transcription repressor)
- BST2 (bone marrow stromal cell antigen 2)
- C6orf62 (chromosome 6 open reading frame 62)
- CCND2 (cyclin D2)
- CD163 (CD163 molecule)
- CEACAM6 (CEA cell adhesion molecule 6)
- CFB (complement factor B)
- CFD (complement factor D)
- CLU (clusterin)
- CST3 (cystatin C)
- CSTA (cystatin A)
- CXADR (CXADR cell adhesion molecule)
- CYP1A1 (cytochrome P450 family 1 subfamily A member 1)
- CYP4B1 (cytochrome P450 family 4 subfamily B member 1)
- DDIT4 (DNA damage inducible transcript 4)
- DENND1B (DENN domain containing 1B)
- DOK4 (docking protein 4)
- ELF3 (E74 like ETS transcription factor 3)
- EPHX1 (epoxide hydrolase 1)
- FBLN1 (fibulin 1)
- FOLR1 (folate receptor alpha)
- FZD5 (frizzled class receptor 5)
- GJA1 (gap junction protein alpha 1)
- GLUL (glutamate-ammonia ligase)
- GPD1L (glycerol-3-phosphate dehydrogenase 1 like)
- GPX2 (glutathione peroxidase 2)
- GSN (gelsolin)
- HCAR3 (hydroxycarboxylic acid receptor 3)
- HMOX1 (heme oxygenase 1)
- HSPB8 (heat shock protein family B (small) member 8)
- ITM2B (integral membrane protein 2B)
- KLF5 (KLF transcription factor 5)
- LGALS3BP (galectin 3 binding protein)
- LOX (lysyl oxidase)
- MECOM (MDS1 and EVI1 complex locus)
- MUC1 (mucin 1, cell surface associated)
- MVP (major vault protein)
- NUPR1 (nuclear protein 1, transcriptional regulator)
- PBX1 (PBX homeobox 1)
- PIP5K1B (phosphatidylinositol-4-phosphate 5-kinase type 1 beta)
- PIR (pirin)
- PPL (periplakin)
- PSCA (prostate stem cell antigen)
- PSMB10 (proteasome 20S subunit beta 10)
- PTGES (prostaglandin E synthase)
- PTN (pleiotrophin)
- RAB11FIP1 (RAB11 family interacting protein 1)
- RAB31 (RAB31, member RAS oncogene family)
- RBM47 (RNA binding motif protein 47)
- RBPMS (RNA binding protein, mRNA processing factor)
- REEP1 (receptor accessory protein 1)
- RNASE1 (ribonuclease A family member 1, pancreatic)
- RPS4Y1 (ribosomal protein S4 Y-linked 1)
- SELENBP1 (selenium binding protein 1)
- SERINC3 (serine incorporator 3)
- SH3YL1 (SH3 and SYLF domain containing 1)
- STAB1 (stabilin 1)
- STOM (stomatin)
- SULT1A1 (sulfotransferase family 1A member 1)
- SYBU (syntabulin)
- TMT1A (thiol methyltransferase 1A)
- TNFSF10 (TNF superfamily member 10)
- TNFSF13 (TNF superfamily member 13)
- TPST2 (tyrosylprotein sulfotransferase 2)
- TRIM22 (tripartite motif containing 22)
- TSC22D3 (TSC22 domain family member 3)
- VAMP8 (vesicle associated membrane protein 8)
- VSIG4 (V-set and immunoglobulin domain containing 4)
- WIF1 (Wnt inhibitory factor 1)
- YPEL5 (yippee like 5)

Down-regulated or lower (53):
GEM, DKK1, CRISP3, ANO1, IER3, CCND1, PFKP, TFAP2A, SPRY2, RGS10, TNC, PHLDA1, TUBB2A, SERPINE2, IGFBP5, HOXC10, EIF4A1, MCM3, MAL, S100A1, DUSP4, ZNF22, SGCB, CAMK2N1, GYPC,
MGLL, PMP22, MUC5B, SLC43A3, GREM1, CCN1, CD58, CXCL8, CTNNAL1, RGS4, FOSL1, SLC35F2, MYBL1, PFKM, SMURF2, GAL, TFF1, ALDH1A2, CLDN10, STC1, RPL10, NAV3, CA2, PHLDA2, G0S2,
TNFRSF11B, HOXC6, MMP12

Set: LJP005 BT20 24H-erlotinib-3.33
